Organism: Homo sapiens
Source: Enrichr library Aging Perturbations from GEO
Set type: genes differentially expressed between older and younger samples
Resource: http://www.ncbi.nlm.nih.gov/geo/

Up-regulated or higher (387):
ABCA4, ABCC5-AS1, ACKR4, ACOT8, ACTL8, ACTN1, ACTR8, ADAM22, ADAMTS8, ADGRG1, AFM, AGBL1, AGBL5, AGPAT3, AIFM1, ALG10, ANGEL1, ANP32B, ANXA9, AP4E1, AQP4, ARHGEF40, ARMS2, ARNT2, ATAD5,
ATE1, ATF6, ATP2B4, ATRN, BCL2L15, BMF, BMPR1B, BPIFC, BRF2, BTRC, C18ORF21, C1orf220, CA3, CAP2, CCDC42, CCDC88A, CCDST, CCL23, CCR1, CCSAP, CCT5, CDK17, CEACAM5, CEP57, CEP95,
CERS6, CES4A, CETN3, CFH, CFHR4, CFLAR, CHCHD4, CIAPIN1, CIMAP1B, CKAP4, CLTCL1, CLU, CNN1, COL4A2-AS1, COL9A1, COLEC12, COPB2, COXFA4, CPAMD8, CPNE3, CT55, CTBP1, CXCL17, CXCL8, CYB5R3,
CYP21A2, DDAH1, DDX60L, DEFB127, DELE1, DHX35, DIP2C, DLGAP1-AS1, DNAJB2, DNAJC22, DNM1, DNMT3L, DNPH1, DOK4, DPPA5, DSC2, DYNC1H1, ELK3, ELP5, EOLA2-DT, EPHA8, EPHB3, ERN1, EXOSC3, EYA2,
FAAP20, FAM124A, FAM222A, FBXL9P, FBXO24, FLJ22184, FN1, FNIP1, FOXN4, FOXQ1, FRMD4A, FRMD6, FRMD8, FZD2, GABRA6, GABRQ, GALNT8, GATA4, GDF15, GJA5, GNAT2, GOLGA2P2Y, GOLGA6A, GPR101, GPR63,
GSK3A, GSTM4, GTF2F2, GZMA, H19, H2BC11, HEBP1, HIF1A, HIPK2, HNRNPA1, HOXC-AS2, HSPB7, HTATSF1P2, HTR2A-AS1, IFITM1, IFT54, IL19, IL1R1, INMT-MINDY4, IQGAP2, IRAK1, IRF2, ISL2, ITGAD, JCHAIN,
KIAA0930, KLK12, KRT10, KRT12, KRTAP2-3, KRTAP4-11, KRTAP4-12, KXD1, L1TD1, L3MBTL3, LAMA4, LAMA5, LCE1B, LCE3E, LCNL1, LENG1, LEPROT, LGI1, LGSN, LINC00112, LINC00339, LINC00537, LINC00635, LINC00965, LINC01366,
LINC01560, LINC02915, LOC100128398, LOC100130458, LOC100131943, LOC100133315, LOC100507506, LOC100507577, LOC100653005, LOC101926940, LOC101927243, LOC101927359, LOC101927849, LOC101929181, LOC101929512, LOC101929541, LOC101929572, LOC102723466, LOC143188, LOC154872, LOC257396, LOC285762, LOC340184, LOC440117, LOC727799,
LRP4, LRRC3, LZIC, MAGEB3, MAP2K5, MARF1, MAX, MBTPS1, MCCC2, MED26, MFSD12, MID2, MIPOL1, MIXL1, MMEL1, MMP14, MMP19, MMP24, MMP3, MON1A, MRPL45, MRPS9, MRRF, MT1F, MTM1,
MTRF1L, MYH6, MYL12A, N4BP1, NAPA-AS1, NCF4, NCLN, NDC80, NETO1, NEUROG1, NIF3L1, NPAS1, NRIP2, NRP2, NUP210, NUTF2, NWD1, NXF1, OSTM1, PACSIN2, PAH, PALMD, PAPPA-AS2, PCDHB12, PDCD11,
PES1, PF4V1, PFKFB4, PGLYRP2, PHLDA1, PHLDB1, PIK3IP1, PKD1L2, PKN1, PLGLA, POC5, POFUT1, POLR2F, POTEM, POU2F1, PPARD, PPID, PPIF, PPP2R1A, PPY, PRDM1, PRIM2, PRKACB, PRKAG1, PRKAG2-AS1,
PRKDC, PRPF39, PRR15L, PRR34, PRRC2A, PRSS1, PSMA3-AS1, PSMC2, PTPN11, PVR, PYROXD2, RAB12, RAD54L2, RALY, RCC1, RCL1, RDH11, RERG, RGL2, RILPL2, RNF43, ROPN1L, RPL13, RPL35, RPL35A,
RPL41, RPS3, RPS6KC1, RTF1, S100A9, SAXO1, SCAF4, SCNN1G, SCYL3, SEMA4C, SEMG2, SETBP1, SHROOM3, SIAH1, SIDT1, SIRAL2, SLC13A1, SLC1A4, SLC22A11, SLC26A1, SLC35D3, SLC35E3, SLC35G1, SLC45A1, SLC4A1,
SLC52A2, SMURF2, SNAPC5, SORD, SOX7, SPATA45, SPG21, SPINK5, SPN, SPRR2C, SREBF2, STUB1, SUN2, TBC1D1, TCEAL4, TCF15, TDRD3, TEX9, TFEC, TFF3, TGFBR1, TIMM10B, TMC5, TMEM151B, TMEM161B,
TMEM17, TMEM184A, TMPRSS11E, TNFRSF10A, TPPP2, TPRX1, TRGV5, TRIM38, TRNP1, TSPOAP1-AS1, TTR, TUBB6, UBA6-DT, UBE2D3, UGP2, UNC13C, UPK1B, USP11, USP44, VGLL1, VKORC1, WDR44, WIZ, WSB1, XAGE1B,
YKT6, ZAP70, ZBED8L, ZBTB10, ZBTB46-AS1, ZC3H12A, ZDHHC7, ZIC5, ZKSCAN1, ZNF2, ZNF385B, ZSCAN32

Down-regulated or lower (213):
ABITRAM, ABLIM1, ACAD11, ACOX3, ACTG2, AEBP1, AFG3L2, AGT, AMOT, AMZ2, ANKRD27, APH1B, ARHGAP12, ARHGAP5, ASF1A, ATP10B, ATP13A3, ATP5MF-PTCD1, ATXN10, B4GALT2, BCL2L14, BOC, BRK1, BTG1, C12orf60,
C6orf120, C6orf132, C6orf163, C9orf72, CALR, CCDC144CP, CCDC162P, CCKAR, CCND3, CCNQ, CCR5, CDHR2, CDK2AP2, CLEC4A, CMPK2, CNIH2, CNTNAP3, COP1, COPG2, CPNE8, CUX1, DDX56, DEPTOR, DISP3, DNAH5,
DUSP7, EFNA5, ENPP1, EPB41L2, EPRS1, ERFE, ESRRA, FAM170A, FAM241B, FBXO33, FOSB, FXYD2, FYRD1, GOLGA5, GP2, GPN3, GSK3B, GSTM3, HAUS5, HBS1L, HLA-DRA, HSD17B7, ICE2, IFIT2, IFIT3,
IFITM2, INSRR, ITGB4, KCNJ11, KIF5A, KLHL30, KRT31, KRTAP13-1, LARP1B, LINC00593, LINC01234, LINC01516, LMO7-AS1, LOC100129917, LOC100288152, LOC100506787, LOC101927164, LOC102723649, LOC153910, LOC285378, LOC339192, LRRTM2, LSM14B, LSM8, MAPT,
MED20, MFSD8, MISP, MNT, MRPS34, MRTFA, MRTO4, MYH11, MYO1E, MYZAP, NANS, NARF, NFKBIB, NOP10, NOP9, NPC1L1, NPVF, NRAS, NUMB, OPRM1, OR7E14P, OSR1, PAGE3, PAIP2, PAQR9,
PAX7, PDCD4, PGAP1, PIGR, PLBD2, PLG, PNISR, POMGNT1, PPP2R5B, PRDM16-DT, PRDX4, PSMG2, PTK2, PTPN20, RAB3GAP2, RAP2B, RASAL2, RASL12, RBX1, RCHY1, RHBDF1, RHOQ, RIC1, RNF217-AS1, RPS11,
RPS15A, SCAMP4, SCRT1, SEC23A, SERBP1, SFRP5, SGF29, SH2D4B, SIGLEC15, SKIC8, SLC25A28, SLC2A4RG, SLC6A17, SMARCA5, SMG1P1, SPAG11B, SPATA31C2, SPATA6L, SPATC1L, SPMIP5, SRPX2, ST20, STARD4, STRN, SUB1,
SUN5, TAL1, TAOK1, TBXT, TCF21, TEK, TEX29, TMEM167B, TMEM218, TMEM31, TMPRSS11D, TNIP2, TRA2B, TRAF2, TRG-AS1, TRIM15, TRPV2, TTC7B, TTLL11, TUBB, TUBGCP4, UBE2W, UCK2, UPP2, VAT1L,
VGLL3, VPS13C, WASHC1, WDR75, XXYLT1, ZFP36L2, ZNF200, ZNF229, ZNF426, ZNF445, ZNF48, ZNF703, ZXDC

Gene list: Human fibroblast 27 years vs 62 years GSE15829 aging:351
Study: GSE15829
